CRCGN016_MCF10A.WT.HP_24H:P22
Homo sapiens, Harmonizome dataset Carcinogenome Chemical Perturbation Carcinogenicity Signatures

ethyl 2-{(3z)-6-(ethylamino)-3-[(z)-ethylimino]-2,7-dimethyl-3h-xanthen-9-yl}benzoate hydrochloride 100.25 um perturbation at 24 h in MCF10A.WT.HP (Carcinogenome)

Set type: small molecule perturbation
Association: gene-small molecule perturbation associations by differential expression of gene following small molecule perturbation
Measurement: gene expression by L1000 assay

Increased expression (1000):
PPP1R13B, WIF1, COMP, TRIB1, H2BC21, GADD45B, FOS, HSPA1A, DNAJB2, TICAM1, HMOX1, CHAC1, DYRK3, SQSTM1, ETS1, DNAJB1, UBQLN2, PPP1R15A, CXCL2, TIMP2, RAP1GAP, FCHO1, HSPA1B, CADM1, TP53BP2,
MACO1, HERPUD1, ARHGEF2, HSPA6, LIN37, H2BC12, TNIP1, BMP4, H2AC19, RUSC2, H2BC9, MMP1, ARID5B, LARP6, NFKB2, CHIC2, H2AC6, GMEB2, SPATA7, H2BC4, ABL2, SLC26A1, H1-2, CPLANE2, FSCN2,
STX4, HSD17B6, H2BC11, AARS1, EGR1, NTN3, RELB, APBB2, NANOS3, RGS2, ARHGEF18, TXNRD1, HAPLN2, NEUROG3, FICD, IRF9, CSRNP2, BAG3, ZNF222, ZNF821, TREH, BARX1, ABHD4, HYOU1, GMEB1,
WDR25, ADAM11, ARMCX5-GPRASP2, GALR2, PODNL1, GLRX, DNASE1L2, NACAD, LFNG, PRLH, MMAB, S1PR5, KATNIP, DLGAP4, KLHL21, LOC128125814, ZXDA, RNF25, NDOR1, ZNF682, MLLT1, PTPN21, NALF1, NPC1, SLC22A8,
H2BC5, GRIK4, SHH, AANAT, WNT6, WFS1, CSF2, GFOD1, PRKCG, KISS1, PALM, CCDC92, CCL3L3, CBARP, TMEM143, MRLN, MSX2, CLDN14, NHERF2, ZXDB, SLC5A2, KIAA1614, GPATCH2L, CRYBA4, SOX1,
E2F2, FZD8, GCC1, AGPAT4, YIPF3, CDC34, ELL, SLC2A4, STK10, OR10J1, SLC38A7, PCDHGA1, MMP15, DOT1L, FGF3, DLX5, LSR, CPSF4, ZNF701, MARCHF2, PRAMEF13, IL12RB1, FGF18, GBX2, ZNF154,
PFKFB3, ATF3, DCAF13, ARID3A, CALCOCO1, KCTD5, PTGS2, AGAP2, RASA2, ICAM5, PCDHB8, SLC34A1, MAG, PHF13, PWWP3A, NRDE2, INPP4B, OPRD1, ISG20, TNN, ADRM1, EMX1, PSORS1C1, CSRNP3, SEC14L5,
GPR68, FGF20, KRT3, STC2, SOX18, XIAP, OXT, VSTM4, GPRC5D, ZNF440, PRKCE, RRAGC, RAB30, PIAS4, PYY, TSSK2, CNOT4, TREX2, ZNF225, S1PR2, WASHC5, ZBTB17, ZNF415, MYL9, PAGE1,
RGS9BP, TEC, LINC02854, RASGRP3, WNT3, P2RX3, H2BC3, CALY, HIC1, SEPTIN4, CACNA1B, NPBWR2, AMOTL2, CCDC87, STRN, NUPR1, CYSLTR1, COL8A2, KAT6B, MYH15, CXCL3, H3-4, PLGLB2, HAPLN1, INPP5K,
MAP3K20, ETV2, PDGFA, SARS1, ZNF668, KCNK1, LRRC32, RFX3, INSL6, CRYBA2, MMP2, VPS50, LRCH1, DNAJC17, ALOXE3, SCRT1, PYHIN1, AMBN, PMAIP1, ASCL2, PRICKLE3, PDZD7, CDX4, MBTD1, NR5A1,
KIF26B, CCP110, DMTF1, HOXB8, IL22, ZRSR2, FNDC11, SLC9A2, HDAC5, PDCD1LG2, FOXD3, CDPF1, ACAN, CACNA1C, KERA, RBM41, LOC102724652, PCDHA2, DUSP21, OMP, RMC1, FRMPD4, RPA4, GHSR, IMPG1,
ZNG1A, PTPN1, KDM6B, FN3K, ZSCAN2, NPY4R2, CA6, H2BC17, IL26, CNNM2, CHMP6, GHR, DGKQ, TBCEL, WRNIP1, KCNA10, PITPNM3, RPS6KA6, NFKBIE, GAGE1, GJA3, PPP1R16B, AFF3, COL11A1, IL24,
CELA2B, RAB3B, LBX1, CPLX3, GLI2, HOXD12, SMG9, CDK3, H2AC7, IRF7, MC3R, ADARB2, LCN1, UBQLN3, GPR50, LYN, IFT54, HTR1B, GPALPP1, HCN2, G6PC2, RGS16, RYBP, PACS1, PTGDR2,
SSX1, CDKL5, KCNN3, SEMA3E, NOVA2, SLC16A8, SOX14, TNFSF9, YOD1, ZBTB7A, TRANK1, NABP1, RND1, TLX2, DBF4B, IFRD1, HBP1, GPR176, PAX8, PTK2B, ZNF197, PTTG2, NRIP2, CNMD, BRAF,
YIPF1, GPR27, MAP2K7, WNT5B, B3GALT4, CXCR5, TESK1, EFNA2, OPRK1, ADM2, GRM3, TAS2R10, TOP3B, SWAP70, BACH2, HOMER3, ZNF549, TJP3, WDR19, MMP17, SEC14L4, NMUR1, GHRH, CLIP3, SENP7,
CAPN11, POMC, SPATA2L, ABHD8, FSD1, KIR3DL1, MYBL1, GUCY2F, TTYH1, TUFT1, GGTLC1, FGF8, PIK3CA, NGF, KIF24, MAPK11, NPFF, PCDHGA11, IBSP, OPN1MW3, TTC21B, KRTAP1-1, HHLA1, WBP4, FOXB1,
LCOR, LILRB5, KCNJ4, PLEKHA2, GID4, APOBEC3F, GABRA4, PRAMEF10, PDHA2, C5AR2, GTPBP2, GNRH1, P2RY4, DAO, SH3BP5, JPH3, CATSPERB, ALAS1, DNMT3A, TEX13A, ZNF155, ADRB1, CRX, RALGPS2, PEA15,
ZBTB3, NPVF, PDXDC1, SLC6A9, KRT83, LMAN1L, KLC3, BRDT, ZNF675, KCNA1, CRYBB1, SEMA6B, CAMTA2, ALPG, UNC5B, CNGB1, IL23A, BRWD1, PRSS50, EGF, NKX2-5, R3HCC1L, IL25, NEU2, TMEM156,
BSDC1, CACNA1E, POLR3C, TSPO2, ZC2HC1A, ZNF304, TEX28, ARPP21, PLA2G15, SGTA, RUNX1, SPATA31A3, COL9A2, APEX2, ACVRL1, H3C7, TAPT1, PGPEP1, HRH3, DAZL, EMC10, EPHB1, KRTAP2-3, TFE3, CCR8,
POU4F3, H4C7, LRRC15, TULP2, ANGPTL2, RFX1, MOBP, DGKI, JAK2, ZNF81, TTLL7, GCM2, MAPK7, CFAP46, HOXB1, C6orf89, OCM2, KCND2, LOXL1, PHKG2, SLC66A3, PSPN, UNKL, CHD6, IFNA8,
TBC1D17, PPEF1, HECTD3, SLC22A6, CMKLR2, NEUROG2, GNAT1, TRIB3, WBP2, GRIN2D, COL11A2, RAB43, ZNF778, LRIG2, MAU2, PHEX, PDYN, ETV6, NPHP1, SPOCK3, OR2H1, CIRSR, SPIN2A, ZNF500, ELAPOR1,
BPY2B, TCP10L, VEZT, GSG1, KCNH6, DGKB, TEP1, MECP2, KANK3, ABCA1, DKKL1, DNAI4, ANKS1B, PGK2, ERO1B, RERGL, TP73, CDK19, PCDHA10, CLTCL1, SCN8A, FUT1, MYH13, PCDHGA10, ALPK1,
RASAL1, CEP135, NIT1, H2BC15, ADTRP, IER5, H1-5, ULBP1, CLCN6, CSF1, SLC22A13, CLCNKB, NR2C2, NTRK1, H2AC11, ZBTB10, NGB, MTMR10, PLPP3, JCAD, LRIT1, FFAR3, KRT35, FAABTP, FKRP,
P4HA2, LNPEP, SLC25A30, GUCA1B, OSGIN1, KIF25, ADRA1B, ZNF254, SCGB2A1, RNF17, GRIN2B, DCUN1D2, HTR2C, ZNF75D, IL1RAPL1, ZNF331, TREML2, SLC4A5, CNTFR, TMEM223, CPTP, TERT, PDCD1, GPR75, OVOL3,
SLC9A5, MAGIX, KRT8, NKX3-2, ZNF235, PTGIR, DLX4, CRB1, MYH14, DPP4, TMBIM1, B3GALT5, TACR3, PRDM12, ARC, LHX5, PAX7, ZNF79, TEX12, LOC102723996, FSHR, POU6F2, GSTM2, CA5B, PCDHA6,
ABHD6, ADAM2, SPSB1, SCGB1D2, PTPRS, STIP1, PRDM9, AMELX, AJAP1, MOCS1, PAX4, NMBR, TRPC4, GDI1, CFAP43, DNAI1, TJAP1, ADAMTS2, TSHR, KLF13, GPR25, CHRNB4, ZNF287, PLA2G2F, DOC2A,
PPP4R4, EXO5, KLK14, DENND2A, EPS8L1, CIBAR1, KLF3, PLEKHH3, MAP6D1, H2AC4, DRD3, PRR36, RUBCNL, ATP8B3, PLCXD1, CDH12, BTBD7, MMP3, ABCC1, ZNF257, CANT1, ZFTRAF1, NFKBIA, SIAH1, MAPK4,
TAS2R3, MAGEB3, FAAP20, PTGER1, STX5, SDC4, NANOS2, INSRR, CDSN, IKZF3, MIER2, DFFA, GRIA4, DIO3, CRLF2, AIPL1, POU1F1, ATOSB, TNFRSF4, CFAP44, TRPC5, BMP2K, PLEKHM1, TUT1, RELA,
JUN, SPICE1, LINC02210-CRHR1, IQSEC2, GPC1, MYLK3, ZFP91, ARL14, ELF4, COQ8B, GDAP2, GAGE8, PCDHGA9, HROB, DAAM2, SIGLEC8, CCDC40, TBX1, ALX4, HDAC9, DNAH17, PSG5, OXCT2, OMD, CDH20,
KIF13A, LUC7L, OR10H3, DAPK3, HSPH1, GPR32, TCEA2, NTSR2, ACKR3, ZNF550, CCT8L2, UBTD1, KCNV2, ZNF343, TBXA2R, PDE6C, KRTAP1-3, RFPL1, SPATA1, TRMT61A, RAPGEF3, CASS4, BAG5, SHCBP1L, ZNF362,
NCR1, MOGAT3, OR3A1, MC5R, MATN4, FGF4, CA4, TSSK1B, NAB2, ACTL7B, FBXL8, SPANXB1, PDE1B, C8G, PCDHB1, OR2B6, CEACAM4, OR2W1, NFASC, PRH1-TAS2R14, CCL4, TAC3, CHRNA4, ITSN2, KCNG2,
DRC11, ZNF80, LRRC42, FAM110B, IRF1, ZNF780B, KRTAP9-9, IGF2BP2, MYO3A, VENTX, ZC3H12A, MED8, ADAP1, E4F1, CDC14A, IP6K1, COL9A1, RXFP3, FYN, PCYT1B, CLN8, ANO2, GK2, PANX1, HSFX2,
B3GALT2, ADAMTS12, HERC3, DOCK9, A4GNT, CA7, PRDM16, KLHL24, CUEDC1, BCOR, GON4L, FGF16, ABCF1, CNKSR2, GSC2, ZNF136, RAB35, THPO, HYI, HLX, FRMPD1, NECTIN1, GPR137, AVPR2, CLDN17,
OR2J2, GARS1, PMFBP1, AIFM2, SYNGR4, ZKSCAN5, CSPP1, MORC1, ZNF654, GPRASP1, GPRIN1, KIF17, JAK3, PPARD, OR2F2, MOG, KMT2D, RNF19B, INSR, ASCL3, NXPH4, NYX, ZNF407, CACNA1G, KLHL1,
CCDC82, DGKE, BMP8B, SEMA3D, RAPSN, LOXL2, ACOXL, KLK10, INHBE, NR1H2, CYTH2, GNB3, GPR132, DOK7, NRF1, FKBP6, CLCN7, WARS1, PDE12, MAGEC3, RNF13, OR3A2, HPS1, TEX14, SAFB,
VSX1, DOCK5, TPRA1, OR11A1, CCDC144A, ABCD2, GDPD3, IFNW1, QPCTL, TNP2, TBX4, GIPR, CTNND2, ZNF674, OR1E1, TMEM8B, RARG, UBXN1, EFHD1, ENTREP1, RHCE, SSTR5, RASL10A, SLC1A7, ANKRD1,
ANP32D, SLC9A3, CNTNAP3B, CAB39L, N4BP1, DCTN1, ARHGAP28, CHRNG, H2BC14, CBX4, OR7A10, PBOV1, AGTR2, MROH9, GABRQ, PLCH2, SLCO4A1, OR2C1, ZNF835, MLNR, ST8SIA2, LGALS13, PLA2G2E, MYRF, PPIL6,
OR2S2, RTL8A, ZNF345, ZNF426, GLP2R, POM121L2, FFAR1, TBC1D22B, ZSCAN26, CEBPG, ZFPM2, POU2F1, IGF1R, FAM135A, SMURF1, GHRHR, TPO, KIAA0319, NOL10, RBPJL, LGI1, SMG1, OR10H2, ZNF688, NEUROG1,
OR2J3, CEP131, TAS2R9, TAS2R13, MAP3K9, C4BPA, CACNG2, SKIL, PITX3, SLC30A4, TNFRSF6B, AP4E1, ATXN3L, LGALS4, HMGA1, ADAMTS7, NDRG1, HBEGF, OPN1SW, ZNF142, ZNF471, TRIM23, SPI1, TRPM8, VN1R1,
GATA2, JADE3, ZNF205, MMP24, EMILIN2, SERTAD3, IFT70A, KCNQ4, RAG2, SMR3A, CERS4, TDRKH, GLRA3, TIGD6, EIF5A2, TRIM15, UPP1, ZNF613, ZFYVE26, SCNN1D, CDH22, HRH2, CCNJL, LOC124900193, IL11

Decreased expression (1000):
DCK, UQCR10, YME1L1, TIMM9, LBR, MSMO1, ASCC3, TARBP1, POLE2, TSPAN6, HDAC2, PSMG1, IARS2, LDHD, GTF2A2, NLRP2B, PRCP, B4GAT1, CCNB2, MRPS16, PCNA, ADI1, NIPSNAP1, MYC, SDHB,
CDK1, HSD17B10, PCBD1, PGM1, OXA1L, S100A4, CRTAP, DERA, PSME1, KIF20A, HOXA5, PLK1, CBR3, SACM1L, PDSS1, MNAT1, CPNE3, MDH1, TOP2A, PPP2R3C, CCNA2, CRYZ, CD81, ITGAE, PSMD10,
LYPLA1, CYCS, SESN1, TSPAN3, ANXA7, ABCE1, UBE3C, CDC123, SLC25A46, CLPX, NT5DC2, SLC5A6, NISCH, CD58, C2CD5, SDHD, GTPBP8, GLOD4, C1QBP, CSTF3, FABP5, UBR7, RPA3, RFC2, ATP5F1C,
PPA2, ACP6, ATP5MC1, PLS1, TMCO1, MRPL3, CASC3, EAPP, GRSF1, HADH, GGCT, KIF14, OXCT1, HSPA14, MAD2L1, COX5A, DSG2, TOMM6, ANAPC1, SPTSSA, NNT, NUP133, PYGL, DDX46, BST2,
MRPL33, MTPAP, NUP85, UBE2C, MRPS33, NUP205, ATP5PF, CDK4, PBK, WDR12, BZW2, ATP5PO, APOO, HMGCS1, SKP1, FKBP3, SKIC8, MGST2, HAT1, DLGAP5, IDI1, PDHB, TSEN2, SPAG7, TMX1,
NEDD8, CNIH1, MRPL17, NME4, SYPL1, POLR2K, TMEM168, COQ3, PCMT1, NIPSNAP2, MSL1, SH3D19, UQCC1, VRK1, COPS4, RALGDS, DLAT, UBA2, XPNPEP1, SNUPN, TXNDC9, ATP5MC3, GET1, ZDHHC6, NCAPG2,
SDR39U1, ALG8, BIRC5, CBR1, USP14, STMN1, RPP40, CMC2, SDHC, CBX3, ANKRD17, PTCD3, TP53RK, CDC25B, BTBD1, RTCB, VDAC3, DECR1, FASTKD1, PEX3, PMPCA, CHL1, BTN3A2, ITGB3BP, CDKN3,
NIT2, CDC20, HEATR3, OLA1, PRPS2, PMS1, UQCRFS1, PPA1, GYS1, ADSL, SELENOF, TPX2, THOC7, LAGE3, CAPRIN1, COASY, BMS1, ARL6IP5, HERC6, CAPZA2, ALDOC, OAT, NUP54, HSDL2, GTF2H5,
DCPS, IPO4, TROAP, NLRP4, TRAP1, UQCRC2, CHSY1, SLC37A4, CHEK2, ATP5F1A, NAT10, CTSC, PCYOX1L, AURKA, RACGAP1, SDHAF3, LSM3, TASOR, CISD1, RMDN1, NDUFB6, DMAC2L, ABITRAM, TRMT11, NDUFA8,
TACC3, POLR2F, ASAH1, OSGEPL1, FAM216A, TRIP6, SEC23A, TCTA, FASTKD3, ACTR6, COQ2, CDCA4, ALDH18A1, COX6B1, TBP, CAPN7, PEX7, APPL1, MRPS7, SAMM50, RTRAF, MRPL19, MOCS2, NDUFA1, SLIRP,
SPCS1, MEMO1, ATRAID, NDUFB1, SRPRB, CTR9, UBB, PSMA4, PRPF4, PRKAG1, SEC11A, CAB39, BLCAP, UBA3, NCOA4, NDUFS1, UBE2V2, MRPL42, HACD1, HACD3, TMEM126B, GSTA4, GNL3, HAUS4, ANAPC5,
MCM3, AFG3L2, DCTD, NDUFA7, RWDD2B, GNG10, XPO1, EZH2, GCSH, ICAM3, SEMA4D, NDUFS3, ACYP1, IMMT, NDUFB3, CCT4, ADH5, TIMM10B, NMI, CCNG1, METTL17, URI1, PRC1, TMEM14A, CPVL,
IBTK, DHRS7, CDCA3, GFUS, STAMBP, INTS3, LRBA, UNC119B, LYSET, ABI1, CTPS1, ITPA, ETFB, MRPS22, BUD23, HMMR, NSA2, PRMT5, DEPDC1, THAP11, TMED7, ZNF226, RHOT1, LGALS3BP, TMEM33,
MKRN2, MYCBP, GTF3C3, SNRPD2, NARS2, DPY19L4, MRPL16, VTA1, POLG2, NHP2, SLC6A15, NDUFB5, LIN7C, BDH1, CKAP2, RBKS, TNFRSF21, REEP5, BCS1L, COMMD8, CLNS1A, DARS2, TMED10, EHBP1, CCDC90B,
CDC23, RRM1, MRPL23, IMPA2, ZNHIT3, ZWILCH, RBMX, THTPA, SRSF2, ARFIP2, OXSM, NUSAP1, ESD, ALG6, DHTKD1, SAR1B, SELL, SLC25A11, LAPTM4B, FKBP14, AP5M1, NOLC1, DHX29, TM2D1, SIGMAR1,
TCERG1, SSR1, GMFB, LSM2, CCNC, RAD23B, KRT10, NDUFA3, PARP2, CCT7, ASB13, CENPA, LARS1, HMGCR, SUPT16H, CCNB1IP1, SF3A1, HDAC1, HNRNPF, TFB2M, HSD17B12, RPRD1A, NAE1, ACOD1, MOAP1,
SERBP1, CUTC, TMED3, PFAS, TIMM8B, AUH, LAMC1, DNM1L, PITPNB, PIGP, IDE, SRP54, DNMT3B, PITRM1, PRKCH, POLR2G, DHRS4, IPO7, ZNF106, ERMP1, REPIN1, COG2, QARS1, PSMA3, HSD17B11,
KIF4A, ECD, MRPL12, ELOVL6, TGFBR2, PCCB, PARP1, SNRPD3, BZW1, UBE2E1, SNRPG, CAVIN2, SNRPF, RPS26, ARPC5, TTK, PPM1F, MCM6, MED24, TMEM135, HINT1, GDI2, PRPF18, ARPP19, ISCA1,
LAMB1, POP5, FDFT1, KIF23, FLOT2, IMPDH2, MRPL39, TMEM230, RAB38, SNRPE, PSIP1, COX7B, ALX1, RPS15A, RSU1, PRELID3B, RWDD1, DENR, GALNT11, NSMCE4A, RARRES1, FKBP10, RAN, MTX2, SEPHS1,
SNRPA1, TSNAX, PCDHB16, JPT1, DSN1, PLGRKT, SNRNP25, IDH3A, CLCA2, KCTD3, XPO6, STOM, MRPS27, AIMP1, DTYMK, TBC1D4, STOML2, CSE1L, GGH, LYRM2, HSD17B7, RPL36, SRSF8, ARHGAP15, SORL1,
CERS6, BLVRA, LTF, EXD2, LTA4H, ATP5PB, ALDH3A1, NCBP2, MRS2, RAB11A, NCAPH, YTHDF2, TDP1, DEK, NUP37, SEC23IP, WDR82, TFB1M, SNU13, NECAB3, HMGN1, SCYL3, SELENOW, NIP7, POLR2L,
NPR2, RPP38, WDR37, IARS1, HMGN4, SCARB1, NEK7, NDUFA9, POLR2M, SLC25A5, PJA2, TCFL5, SCFD1, STX10, CKAP5, CYP51A1, UBE2NL, THYN1, ERLIN1, MRPL46, MRPL35, SLC30A9, MIS18A, RPL41, ACADM,
POLA2, EML4, PDCD5, SLC25A12, POLE3, ECHDC1, KIF5B, MAGED1, HADHA, TM2D3, RHOA, TTC19, RPS3A, NDRG3, CYFIP2, APEX1, HSPA4L, GALNT14, NDC1, DNAJC24, INTS14, XRCC5, RABEPK, GMPR2, VPS52,
MPZL2, GPN3, PACSIN2, MOB4, HPRT1, NPC2, MTO1, HIKESHI, CCT6A, LAMTOR2, ZMYND11, SUCLG2, NDUFB2, PRKDC, TXN2, ARL10, GEMIN2, TMEM38B, RPL39L, SLC16A4, HLTF, GGNBP2, LRRC20, ZNF32, ZNF83,
RBM14-RBM4, POLR3K, MSRB2, DHCR7, TSPAN14, RPL39, MPZL1, TOP2B, PPP2R2A, DDX50, DNAJC9, PRKAR1A, SKAP2, TASP1, KDM1A, COMMD3-BMI1, RAB5IF, INPP1, VPS45, PACSIN3, AGPAT1, MAPK1, NAP1L4, SELENOT, CS,
KYAT3, PARP4, MRPS18B, BCAS3, COX15, ASF1A, CLTC, FUS, CGREF1, POLR2H, RPL23A, NOL11, HOXA1, CD2, IFRD2, NEK9, DNPH1, ASDURF, FBXL5, TAC4, PTDSS1, SERPINB6, CAPZB, PRNP, RPS23,
ELAVL1, PRMT1, ZMYM3, FKTN, RPS18, NEIL3, ENTR1, SGCB, MGAT4A, SLC22A5, ABCF3, BABAM2, COPZ1, THAP12, RPS10, BECN1, SASH3, SCAP, PROS1, PFDN1, LSM1, AKAP7, GLB1, TIMM23, HDGFL3,
FBXO7, TOMM22, SCRN1, PMM2, HLF, PRMT3, KIAA0586, MAK16, NME1, TIMM13, MTCH2, LRPAP1, SRP72, ACTR10, PTER, CLUH, NEK4, SLC25A40, CD46, MRPL15, NCK1, TIA1, BCLAF1, NDUFAB1, MTDH,
EEF1A1, NDUFA6, SAMHD1, CKLF-CMTM1, SUV39H1, LETMD1, DCTN6, DAG1, HDDC2, NUP43, ACY1, ASPM, PNPO, GRPEL1, BCKDHB, NCAPD3, ARPC1A, SHCBP1, SSBP1, ZFAND1, ATP5ME, IL1RAP, ANP32E, SLC31A1, STARD7,
APEH, PSRC1, CCDC6, TXNL4A, ADNP, LRRC47, POLR1A, KANSL1, MPV17, MRPL58, PGRMC1, SLC38A6, UQCRC1, HNRNPR, ECHS1, EVL, SNCA, MCTS1, PSMA6, RPS27, SF3B3, DDX39A, MPHOSPH9, TMEM14B, AP1B1,
TM9SF1, TASOR2, CD302, EIPR1, CDC25C, NUBPL, SERPINB3, PTPRZ1, SRSF3, RPL26L1, RPLP0, UXT, P2RY2, MARCHF7, CD164, FBXO3, MLEC, PSMB5, SUMF2, TUBGCP4, PAFAH1B3, RMI1, ZNF783, RCAN2, VBP1,
SLC2A9, TRIAP1, BCL11B, TMEM187, STUB1, DHX15, ASH2L, PLAC8, ALDH9A1, RNPEP, COX7A2, EDNRB, DPH2, MPPE1, NPTN, DDB2, TRIOBP, GSTP1, EPRS1, LY86, RAB4A, PPCS, SYNE2, NDUFAF4, IFT52,
PPID, SOAT1, PPIH, SHPK, TINF2, ATP5IF1, ATP5F1B, SIRAL2, TWF1, RNFT1-DT, SRFBP1, SMC4, G3BP2, DUS1L, SULT1E1, NPM3, TOMM20, PCDHB11, RPL36AL, BRIX1, MRPS30, DPM3, CDK7, PRUNE1, TUBA1B,
TMEM134, ATP6V1A, TMEM185B, PTBP3, LRIG1, RPN2, SPTLC1, GEMIN6, FASTKD5, TYW1, NEK2, U2SURP, NEDD4, MTREX, FASN, DCPH1, EMC8, RPL32, APOBEC3C, USF2, COA3, NSMAF, VAPB, BLMH, POLR2B,
TUFM, SLC41A3, SEPTIN9, LSM4, HMGN3, CABIN1, CPT1B, ANO10, NFU1, UCHL5, GCFC2, RPS21, UBXN8, TRIM44, NELFB, MIS12, CLCN5, RMND1, SPC25, TOMM70, ALDH1A3, OGFOD1, MTHFD1, PSMB8, TRIP13,
HOXC6, TMEM267, ATP6V1G1, MCM10, WDR83OS, UBE2G2, TRIM22, TCEAL1, PSMD8, MELK, SNRPB, CYFIP1, LSM8, CIAO1, PIR, RNF103-CHMP3, MPC1, DONSON, CSK, TMEM255A, SUN2, PRPF8, CTDNEP1, PLAT, G3BP1,
TRPC4AP, TBCA, RPL9, GLT8D1, UQCRH, SSR3, UBE2K, CNPY2, WAC, NUDT6, ATP5MJ, SREBF2, RLIG1, PDCD10, CREG1, NOL8, DGUOK, EIF4E, USO1, PES1, PTPN13, YIF1A, SLC17A9, SACS, ST20-MTHFS,
HP1BP3, PAICS, PCBP4, GALNT12, GYG1, PUS1, RUVBL1, GLO1, COPS7A, PCLAF, COMMD10, CHPT1, GRB14, LACTB2, KDELR2, TMEM43, RANBP6, AKAP8, SMPDL3A, FOCAD, TRIM32, UCKL1, DDIT4, SEC13, PPP1R14B,
MRPS2, C1GALT1C1, CETN3, PRKCB, HNRNPDL, SUB1, CBFB, TXNRD3, SNRPN, SRPX, STN1, NUCKS1, ARHGEF6, FLVCR2, CCT8, COG7, EIF3B, PA2G4, RNF4, SF3B5, UTP20, COX17, LSM5, OIP5, TYR,
PPP1CA, FANCI, GPN1, NDUFA10, AASDHPPT, CD320, PHKB, FXN, PFKM, CMPK1, TZMP1, SNRPA, TOM1L1, MCUR1, GTF3C4, COPB1, PSMD6, ATP5MF, RPL30, NR2F2, UQCRQ, PISD, TCTN3, UBE2N, SNX6
